Organism: Homo sapiens
Source: Enrichr library RNAseq Automatic GEO Signatures Human
Set type: genes differentially expressed between conditions of a GEO RNA-seq study

Up-regulated or higher (250):
LDLR, ITPRID2, CSE1L, DDX21, TIMM17A, PTDSS1, SLC3A2, VARS1, MARS2, NOL9, ATAD2, MMD, AEN, DHFR, USP24, YARS1, NAA25, DHRS3, MTFP1, H2AZ1, ALG3, ACLY, SLC7A2, MCM2, VDAC1,
FAXDC2, PAG1, CEP55, HS3ST4, TOX3, MGST1, PFDN2, JADE2, SLC31A1, STK39, NAA20, PTPN18, POLQ, STXBP6, SGMS2, FADS1, CCDC80, PNP, ACSL3, RHOU, NTMT1, CORO2A, LIMCH1, ASNS, PUM3,
OASL, PRKCD, NDC1, E2F1, MBNL1, ANP32B, MKI67, RPUSD1, SEL1L3, SPAG5, TKT, TXNL4A, ATF3, APC, UGT2B11, HSPD1, ELOVL6, DHCR7, SLC25A10, MYBL2, LAD1, USP14, FDPS, PSAT1, BRI3BP,
SLC5A6, BLM, ID2, CSMD1, SLC25A19, HMMR, ATP13A3, FKBP4, RCC1, TK1, FASN, BUB1B, KNTC1, PDCD11, LRRC58, SLC35A4, ANTKMT, SQLE, DAZAP1, NSDHL, CDC6, RP13-582O9.6, CARS1, SLC1A3, DESI1,
MID1IP1, ADCY9, TNFRSF21, GARS1, DDIAS, STOM, XPOT, MIX23, SLC1A5, CHAF1A, CREB3L2, AHCY, FARSA, PPRC1, SH3BGRL2, BZW1P2, IARS1, ALDH1A1, CYP51A1, SHCBP1, EIF5A, TIMELESS, GSPT1, HSP90AA1, NCAPD3,
MYO19, GLS, PRAMEF36P, HMGCS1, CLUH, CERS6, INF2, SCARB1, GCN1, MGME1, ITGA3, FDFT1, RAB5IF, DHCR24, ACAT2, TCOF1, CDC25A, KLF16, ELL2, PHTF2, STEAP3, HSPA8, PLEKHB2, TMX2, SCD,
ONECUT2, RANGAP1, RP11-140L24.4, INSIG1, SNX5, HEATR3, AK2, MTHFD2, EIF4EBP1, MAP7D1, SLC7A5, PLCG2, RAPH1, FARP2, MCM10, PTRH2, CTSH, UGT8, RPF2, TRIB3, SLC7A1, STC2, PCYT2, REEP4, ZNF598,
GDF15, GPR35, GTF3A, CXCL8, PPP1R15B, MVD, TSPAN3, CLSPN, DEXI, SLC20A1, CBLN2, CNNM1, PPAN, SLC39A14, ATF4, TENT4B, FEN1, CDKN1A, TICRR, MARS1, RANBP1, MUC13, FRAT2, NOP16, KIF20B,
WDR62, PYCR1, CDK1, WARS1, MVK, PRPF4, EBP, ENTR1, LRP8, TMEM97, RRM2, SURF4, CCDC86, BAMBI, IDI1, ATAD3B, FANCM, NUP210, ANKRD30BL, YOD1, GGCT, NAA15, CAPN5, PIGW, SELENOI,
CAD, TFRC, SEC24A, LGALS4, CHPT1, TMEM87A, CAMK2D, SRPRB, WDR36, BAZ1A, NARS2, CDV3, ZNF367, FADS2, KCNK5, NOCT, UGDH, TNFRSF10A, NCLN, SRPK1, MSMO1, NT5C3A, MTHFD1L, E2F8, HMGCS2

Down-regulated or lower (250):
CRAT, MIPEP, TFF3, SHC2, RIBC1, RNF215, ABTB1, TBPL1, ST8SIA4, ALDH5A1, BCL2L11, SOD3, ADAMTSL4, HOMER3, NCKAP5L, NXN, ZNF775, TADA3, CTSF, ALDH6A1, TP53I11, FZD4, ABAT, IPO5P1, GTF2IRD2P1,
CARNS1, PCSK1N, VWA2, DNAJC4, CH17-385C13.2, PBX1, SESN3, DZIP3, KLK3, MFGE8, C1orf115, APLP2, MAPT, MAN2B1, NR3C2, PIK3IP1, PNRC1, CNTN5, TRIM45, CA8, PPP1R14C, PMEPA1, ING4, ERMAP, SLC38A9,
TMEM229B, SLC39A13, HES1, SCD5, FTL, WDTC1, ADAMTS13, PCMTD1, ESPNP, CRYL1, CTNNA3, ZG16B, YPEL1, PLGRKT, RNF130, CAVIN1, TMEM8B, MEGF6, H1-0, MAN2B2, LDHD, UBE2E3, FOXA1, SDAD1P1, GABBR1,
HDAC11, GCNT2, CXADR, DDC, OSBP2, GABARAPL2, C1orf53, PLXNA3, DHRS13, COLEC12, AK3, ABHD16A, CDC42EP3, HSD17B14, AOC1, NSG1, SMIM14, DNMT3A, C14orf132, PACSIN1, CARF, H3-3A, TMPRSS6, RNF144A, BCAM,
PINK1, RGS11, COL6A2, TSPAN12, CACNA1H, OPTN, ZBED11, KCNQ1, ITGB4, SPATA20, DHTKD1, C1orf116, ZNF358, SVIP, FBXO9, LHPP, IL17RC, RALGPS1, ZNF680, SNHG32, PLA2G2A, ENPP5, TSPOAP1, HGSNAT, SRR,
SELENOM, LTBP3, COPS8, DDR2, CAMK2B, MAOA, SOX8, VPS37B, SMARCD3, TUBA1A, CYFIP2, ALCAM, CAPN1, KRCC1, PLXDC2, TTC3, PRR36, OGDHL, RASA4B, TMEM178A, PARP8, GGT1, PHF12, ALOX15, SUFU,
PBXIP1, ALDH9A1, GNAS, DEGS2, PHYH, ZNF117, NPTXR, AUTS2, MB, ST6GALNAC6, PRPH, FBXO2, SEPTIN6, NOTCH3, FAM227B, TIMP2, GPRC5C, GPR176, UNC5B, DNAJB5, C1QTNF3, NDFIP1, ARHGEF37, UNC5A, PDZD4,
GNG7, LTBP2, RP11-815J4.6, GPR137B, NBDY, PLEKHB1, ARL15, CCDC24, STMP1, ERBB2, ZDHHC14, PIK3AP1, ZNF627, DOC2A, H3P6, UAP1, ZFHX4, SEMA6B, SBK1, SH3YL1, ZBTB47, MYO15B, PTGR2, TLE2, NFIA,
B4GALNT3, TP53INP2, INHBB, BBLN, REPS2, GPR63, SNRK, COMMD6, PPP2R3A, DNAJC12, ZFP36L2, PRSS16, PHLDB1, MCCC2, SEPTIN3, CTBS, CD274, SESN1, SHROOM2, NMNAT2, SMIM10L2A, ZSCAN30, CUX1, ST3GAL3, CTIF,
SLC4A3, GSDMD, CPNE2, ATP8A1, RCAN3, GPRASP2, ELAPOR1, STAU2, NWD1, CUEDC1, ARSA, TUBG2, KLHL5, CRTC1, SELENOW, SNN, KAT6B, GRB10, ABCC8, RAB6A, RDH11, TFDP2, FOSL2, ALDH2, ANKDD1A

Gene set: Hnf4G Charcoal Stripped-Serum Css GSE85557 1
Study: GSE85557
